Gene set: LJP006 HS578T 24H-dasatinib-0.37
Species: Homo sapiens
Database: Enrichr library LINCS L1000 Chem Pert
Set type: genes differentially expressed after treatment with a drug or compound
Resource: https://clue.io/

Up-regulated or higher (145):
TPP1 RAB29 C1RL PROM1 DUSP4 ANGPTL2 MAPKAPK3 VCAN IGFBP2 SLC5A3 ANKRD10 POLR1D LMO3 PLCB1 LGALS3 SOX4 FXYD2 CTSA TRIB2 FOXO4 BRD2 AGL FZD5 SERINC5 SLC6A8
COL6A1 PTN LY6E BCL6 FBLN1 GLRX ETV1 RPL31 PDZRN3 METTL9 OBSL1 ASS1 CCNG2 GULP1 ALDH3A2 DPYD CFI GPRC5B EPHA4 ENPP2 MDFIC DIAPH2 SFXN3 JAG1 UST
TRIM2 OLFM4 SMPDL3A CHI3L1 SH3YL1 ARHGEF3 PSAP YPEL5 MAB21L2 GPD1L SEMA6A SH3BP5 LAMP2 MAN1A1 TRPS1 CFD NEU1 SAT1 BTN3A3 PDGFRA VAT1 CRABP1 H2BC5 PBXIP1 CDKN1C
GDF15 SPON2 HGF DPP4 F13A1 SYNM ABCC3 IGBP1 CHN1 COLEC12 CDC25B RAB31 FGFR2 PPL CTSK FABP4 PLPP3 AREG NR4A2 TMT1A MAF IL7 CSF1R GBP2 VGLL4
HS2ST1 CIB1 TMEM158 HMOX1 APOD RNF144A AKR1C3 RGCC ST3GAL5 TTC3 IDS SERPINF1 CD302 TMX4 GEM CNIH3 TFPI N4BP2L1 NCOA3 GPNMB SATB2 ZNF331 PAM MAOB SELENOP
LDLR MTMR11 PRNP XIST PRDX2 FAM13A COX7A1 A2M ADIRF CTSD SRPX CDK19 SSPN BTN3A2 NDRG1 SCPEP1 MTSS1 IL1R1 CSGALNACT1 NQO2

Down-regulated or lower (99):
ADM AKAP12 ANXA3 APBB2 ARHGDIA ASF1B ATAD2 ATF5 BIRC5 CAP1 CAVIN1 CCN1 CCN2 CCNA2 CD24 CDC42 CDC6 CDCA8 CDK1 CENPU CNN3 COL5A1 CSE1L CTPS1 CXCL10
DDX3Y DLC1 DTL DUT EDN1 EIF5A ELN EMG1 F3 FEN1 FOSL1 GADD45B GALE GBP1 GINS2 GNAS HIGD1A HOXB6 HOXB7 IFRD2 INHBA KRT5 KRT7 LAPTM4B MARCKS
MCM10 MCM2 MCM5 MELK MRTO4 MYBL1 MYCBP NRG1 OXTR PBK PCLAF PDLIM1 PLK2 PLOD2 PNP POLE2 PRSS23 PSMC3IP RAD51 RBM3 RGS1 RRM2 SCGB2A1 SERPINE1 SFN
SHCBP1 SLC16A3 SLC1A4 SLPI SPDL1 SRM STK10 STMN1 TCL1A THBS1 TK1 TPM1 TUBA4A TUBB4B TUBG1 TXNDC9 TYMS UAP1 UCHL1 UCP2 UGCG VRK1 XBP1 ZWINT
